Organism: Homo sapiens
Source: Enrichr library Old CMAP
Set type: genes differentially expressed after treatment with a drug or compound
Resource: http://www.broadinstitute.org/cmap/

Up-regulated or higher (100):
- TAF4B (TATA-box binding protein associated factor 4b)
- S100A7 (S100 calcium binding protein A7)
- SYNJ2 (synaptojanin 2)
- ING4 (inhibitor of growth family member 4)
- ZNF606 (zinc finger protein 606)
- SCN10A (sodium voltage-gated channel alpha subunit 10)
- IFT27 (intraflagellar transport 27)
- TRPV1 (transient receptor potential cation channel subfamily V member 1)
- KLHL24 (kelch like family member 24)
- QTMAN (queuosine-tRNA mannosyltransferase)
- SIVA1 (SIVA1 apoptosis inducing factor)
- RIN2 (Ras and Rab interactor 2)
- RTN2 (reticulon 2)
- MXD4 (MAX dimerization protein 4)
- ANKRA2 (ankyrin repeat family A member 2)
- S100A8 (S100 calcium binding protein A8)
- H2BC17 (H2B clustered histone 17)
- MAP2K5 (mitogen-activated protein kinase kinase 5)
- ALDH3B1 (aldehyde dehydrogenase 3 family member B1)
- INTS7 (integrator complex subunit 7)
- C14orf93 (chromosome 14 open reading frame 93)
- COPG2IT1 (COPG2 imprinted transcript 1)
- REPS2 (RALBP1 associated Eps domain containing 2)
- MARF1 (meiosis regulator and mRNA stability factor 1)
- ZCCHC24 (zinc finger CCHC-type containing 24)
- USP34 (ubiquitin specific peptidase 34)
- MTAP (methylthioadenosine phosphorylase)
- ALS2CL (ALS2 C-terminal like)
- ABCC2 (ATP binding cassette subfamily C member 2)
- TCHH (trichohyalin)
- NCOA2 (nuclear receptor coactivator 2)
- MYO1F (myosin IF)
- SUGP1 (SURP and G-patch domain containing 1)
- SPSB3 (splA/ryanodine receptor domain and SOCS box containing 3)
- CNTRL (centriolin)
- TREX1 (three prime repair exonuclease 1)
- MED6 (mediator complex subunit 6)
- RAB40B (RAB40B, member RAS oncogene family)
- H2AC17 (H2A clustered histone 17)
- AGRN (agrin)
- H3C10 (H3 clustered histone 10)
- N4BP2L2 (NEDD4 binding protein 2 like 2)
- H3C2 (H3 clustered histone 2)
- SLC7A8 (solute carrier family 7 member 8)
- HBP1 (HMG-box transcription factor 1)
- TTLL3 (tubulin tyrosine ligase like 3)
- C19orf73 (chromosome 19 open reading frame 73)
- H2AC8 (H2A clustered histone 8)
- MVP (major vault protein)
- PBXIP1 (PBX homeobox interacting protein 1)
- SFI1 (SFI1 centrin binding protein)
- COQ8A (coenzyme Q8A)
- LOC100288939
- PIK3IP1 (phosphoinositide-3-kinase interacting protein 1)
- HPS1 (HPS1 biogenesis of lysosomal organelles complex 3 subunit 1)
- FEZ1 (fasciculation and elongation protein zeta 1)
- CAVIN1 (caveolae associated protein 1)
- HYI (hydroxypyruvate isomerase (putative))
- CCDC28A (coiled-coil domain containing 28A)
- CCNG2 (cyclin G2)
- BCL6 (BCL6 transcription repressor)
- RGS12 (regulator of G protein signaling 12)
- FAM149B1 (family with sequence similarity 149 member B1)
- IL11 (interleukin 11)
- STON1 (stonin 1)
- ATG2A (autophagy related 2A)
- TNFAIP1 (TNF alpha induced protein 1)
- SEPTIN11
- ZNF446 (zinc finger protein 446)
- NUDT13 (nudix hydrolase 13)
- RTEL1 (regulator of telomere elongation helicase 1)
- ZBTB6 (zinc finger and BTB domain containing 6)
- DDR1-DT (DDR1 divergent transcript)
- MAST4 (microtubule associated serine/threonine kinase family member 4)
- MAP4 (microtubule associated protein 4)
- IRF1 (interferon regulatory factor 1)
- CUL3 (cullin 3)
- YPEL1 (yippee like 1)
- ING1 (inhibitor of growth family member 1)
- PER1 (period circadian regulator 1)
- IRS2 (insulin receptor substrate 2)
- MYCL (MYCL proto-oncogene, bHLH transcription factor)
- LYRM9 (LYR motif containing 9)
- EGR1 (early growth response 1)
- ESR1 (estrogen receptor 1)
- RPS6KA5 (ribosomal protein S6 kinase A5)
- TTLL1 (TTL family tubulin polyglutamylase complex subunit L1)
- TXNIP (thioredoxin interacting protein)
- MXD3 (MAX dimerization protein 3)
- SLC35E2A (solute carrier family 35 member E2A (pseudogene))
- TNFAIP8 (TNF alpha induced protein 8)
- ZNF419 (zinc finger protein 419)
- FBRS (fibrosin)
- TAT (tyrosine aminotransferase)
- PAQR6 (progestin and adipoQ receptor family member 6)
- SEMA3B (semaphorin 3B)
- ZCWPW1 (zinc finger CW-type and PWWP domain containing 1)
- BNIP3L (BCL2 interacting protein 3 like)
- RELB (RELB proto-oncogene, NF-kB subunit)
- APOLD1 (apolipoprotein L domain containing 1)

Down-regulated or lower (100):
ABTB2, ADRA2C, AKIP1, ANKRD28, ARHGAP10, ARMC7, BTF3P12, CASP3, CCDC85C, CCDC86, CHAC1, CHORDC1, CLN6, CORO1A, CUTC, CYP26A1, DDIT3, DDX31, DNAJA1, DRC8, EGR3, EIF2B3, ENTPD7, FABP5, FAM216A,
FAM30A, FERRY3, FKBP10, FKBP14, FRS2, FSD1, GABPB1, GEMIN6, GLB1L2, GNL2, HEATR3, HHEX, IFRD1, INAVA, ITGA5, KCNN4, KLHL26, LIG4, LIN7B, LINS1, LOC100288413, LYPD1, LZTR1, MINDY3, MIR22HG,
MLLT11, MSX1, MUM1, NDUFAF4, NES, OPA3, P2RY2, P2RY6, PAK1IP1, PCOLCE2, PHLDA2, PHLDA3, PLEKHO1, PPAN, PPP4R3B, PRR7, PUS7L, RAI14, RASSF1, RECQL4, RGS19, RPRM, RPUSD2, RRP15, SERTAD3,
SGK1, SLC27A6, SLC35F6, SNAPC2, SNHG20, SPHK1, SPINK4, STEEP1, SULT2B1, SYT17, TIMM10B, TIMM50, TRIM25, TRIP10, TTC27, UNC119, URB2, VGF, VPS54, WDR18, WDR62, ZC3H12A, ZFP36, ZNF205, ZNF232

Gene set: LY-294002-6998
